BNC2 SIRNA BT549 HUMAN GSE79586 RNASEQ DOWN
Homo sapiens, ChEA3 benchmark signatures

Content: genes that go down after a single transcription factor is knocked out, knocked down or overexpressed (GEO study)

Genes (206):
SET, HSPA5, TENT5A, MYH9, LOX, MT-CO3, KIAA1191, CYBRD1, UAP1, CALR, CD44, ACACA, ALPK2, S100A6, PRPF4, NAMPT, P3H2, ATP5F1B, CSF1, COL5A2, ARHGEF2, LPCAT1, SERPINE2, SLC25A24, LMAN1,
YWHAG, FADS2, RAD23B, PTMS, TPM4, LAMB1, NOMO2, SRMS, ABL1, PLEC, DPYSL2, ACTB, CLIC4, NNMT, CNN3, FN1, COL12A1, PLS3, AHCYL1, ATN1, PDLIM5, CD109, CTSB, PICALM, PRUNE2,
SOD2, MICALL1, GNG12, SPARC, CALU, FTL, PLOD3, CXCL5, ROBO1, PPP2R1A, NACA, MT-ATP6, OGFRL1, EGFR, INSIG1, DDX21, FSTL1, ARID1A, DDOST, SLC22A5, ABL2, IGF2R, PALM2AKAP2, TXNRD1, CLDN1,
AP2B1, MLEC, VGLL3, COTL1, HLA-C, CRIM1, HDGF, EEF1G, MET, WARS1, PRKDC, ALCAM, KIRREL1, MTRNR2L8, BNC2, RACK1, SELENON, ARPC5, TPM1, MSN, CBX6, LAMP1, PLK2, IFITM3, ACLY,
MMP2, NCSTN, DAB2, MT-ND6, TAGLN2, HNRNPA1, B4GALT1, JAK1, MYO18A, RPS2, HSP90B1, VCL, MT-CO2, SQSTM1, EEF1A1, FBXO32, NUP210, MTRNR2L12, ANPEP, TUBB3, ANTXR1, TPM3, GALNT10, FLNB, ITGA6,
SLC7A5, PLOD1, RNF145, RPL41, CCN1, LAMA5, EIF4EBP2, RPLP0, PDIA4, CTSC, HEG1, MT2A, GNB1, ANXA1, HMOX1, FADS1, RCN1, ATP1A1, COL5A1, ACTN4, EPAS1, MRPS27, NIBAN1, MT-ND5, CXCL1,
COL1A2, HMGN1, RAB27B, OLFML2A, MYL9, YWHAZ, NONO, ASXL1, ZDHHC9, H1-0, SEL1L, FAT1, FLNA, CALD1, CLU, RCC2, SRRM2, FBN1, ARHGDIA, MT-CO1, RPS4X, TMEM106C, EEF2, CFL1, DYNC1H1,
MRFAP1, BLTP2, DOCK5, MT-ND4, CAV1, AARS1, ITGB1, PDIA6, ACTG1, PRKCA, CLMP, CHD3, MARCKS, CCDC80, THBS1, CD24, COLGALT1, STIP1, ACTA2, SCGB1D1, IPO5, MPRIP, LASP1, COL3A1, SDC4,
MT-CYB, TUBA1A, PBX1, MYOF, PABPC1, IGFN1
